Organism: Homo sapiens
Source: Enrichr library LINCS L1000 Chem Pert
Set type: genes differentially expressed after treatment with a drug or compound
Resource: https://clue.io/

Up-regulated or higher (33):
ABL1, ADH5, AMDHD2, AP3S2, APOC4, ARID5B, ASGR2, ATG9A, ATP6V0C, BCAT2, BRCA2, C6orf62, CARMIL1, CHRD, CLBA1, DYNC2LI1, ETF1, FOXP3, GABRA4, GNAT1, HOMER2, LAGE3, MEAK7, MVB12B, PTPRK,
SMNDC1, SNAP25, TBC1D16, UBE2C, XBP1, YME1L1, ZKSCAN5, ZNF821

Down-regulated or lower (31):
CLN5, ZSCAN2, DYNC1LI2, RPA1, GABRR2, DOCK6, ATF7IP, ARL2BP, WNT7A, IGFBP1, CLOCK, ITCH, HLA-F-AS1, WSB2, RPL18, AHCYL1, PPP1R14B, LMO4, EDA2R, SOX11, SGCB, NOP14-AS1, PKLR, ASIC2, REEP4,
RREB1, ATRAID, NPEPL1, COCH, ACKR1, TBPL1

Set: CPC006 RMUGS 6H-at-mlpcn csc-006-10.0
